LJP008 A549 24H-EX-527-0.37
Homo sapiens, Enrichr library LINCS L1000 Chem Pert

Set type: genes differentially expressed after treatment with a drug or compound
Resource: https://clue.io/

Up-regulated or higher (5):
- DEFB1 (defensin beta 1)
- HLA-DPA1 (major histocompatibility complex, class II, DP alpha 1)
- MAOB (monoamine oxidase B)
- MEIS2 (Meis homeobox 2)
- SPOCK1 (SPARC (osteonectin), cwcv and kazal like domains proteoglycan 1)

Down-regulated or lower (1):
- ISOC1 (isochorismatase domain containing 1)
